Organism: Homo sapiens
Source: Enrichr library LINCS L1000 Chem Pert
Set type: genes differentially expressed after treatment with a drug or compound
Resource: https://clue.io/

Up-regulated or higher (50):
ACOX1, ACTL8, ADH5, AP1S1, APOE, APOOL, AQP5, ARIH1, ASB6, ASF1B, ASGR1, ATXN2L, ATXN7L1, AZGP1P1, BABAM2, BET1, BRCA2, CCNI, CD58, CD84, CDK13, CHD3, CPNE6, CROCC, DIDO1,
DNASE1L2, DSG2, DYRK2, ELK4, EPB41L2, ERLIN1, FGFR2, GP9, H4C4, KCNJ12, KIAA0753, KLHL27, PRKAR1B, PTK2B, PTPRF, PYGL, SGF29, SNHG20, STAMBP, TMEM50A, TUBB6, ZNF132, ZNF813, ZNF814, ZNF816

Down-regulated or lower (44):
- ANKRA2 (ankyrin repeat family A member 2)
- ATOSB (atos homolog B)
- ATP2B2 (ATPase plasma membrane Ca2+ transporting 2)
- ATP5F1D (ATP synthase F1 subunit delta)
- BCAT2 (branched chain amino acid transaminase 2)
- BNIP3 (BCL2 interacting protein 3)
- CDC27 (cell division cycle 27)
- CHRNG (cholinergic receptor nicotinic gamma subunit)
- CLIP1 (CAP-Gly domain containing linker protein 1)
- COLGALT2 (collagen beta(1-O)galactosyltransferase 2)
- COX7A2 (cytochrome c oxidase subunit 7A2)
- DYRK1B (dual specificity tyrosine phosphorylation regulated kinase 1B)
- ECPAS (Ecm29 proteasome adaptor and scaffold)
- FERMT2 (FERM domain containing kindlin 2)
- FOXC2 (forkhead box C2)
- GATA1 (GATA binding protein 1)
- GNG5 (G protein subunit gamma 5)
- IL16 (interleukin 16)
- KIAA0319L (KIAA0319 like)
- KIF18B (kinesin family member 18B)
- NPM1 (nucleophosmin 1)
- NPRL3 (NPR3 like, GATOR1 complex subunit)
- NPY (neuropeptide Y)
- NR0B2 (nuclear receptor subfamily 0 group B member 2)
- PIGF (phosphatidylinositol glycan anchor biosynthesis class F)
- PLEKHH3 (pleckstrin homology, MyTH4 and FERM domain containing H3)
- PLSCR2 (phospholipid scramblase 2)
- PLXDC1 (plexin domain containing 1)
- PLXNA1 (plexin A1)
- RASGRP2 (RAS guanyl releasing protein 2)
- RFPL2 (ret finger protein like 2)
- RFX1 (regulatory factor X1)
- RPL18 (ribosomal protein L18)
- RUSF1 (RUS family member 1)
- SHTN1 (shootin 1)
- SLC29A1 (solute carrier family 29 member 1 (Augustine blood group))
- SLC30A10 (solute carrier family 30 member 10)
- SLC38A6 (solute carrier family 38 member 6)
- SLC38A7 (solute carrier family 38 member 7)
- SOS2 (SOS Ras/Rho guanine nucleotide exchange factor 2)
- SPINK2 (serine peptidase inhibitor Kazal type 2)
- SYNRG (synergin gamma)
- TBC1D1 (TBC1 domain family member 1)
- TMEM109 (transmembrane protein 109)

Gene list: CPC013 SKB 24H-BRD-K72451865-10.0
